Ethylestrenol-390 mg/kg in CMC-Rat-Liver-5d
Rattus norvegicus, Enrichr library DrugMatrix

Set type: genes differentially expressed in rat or human cells and tissues after a compound
Resource: https://ntp.niehs.nih.gov/drugmatrix/

Up-regulated or higher (288):
Chpt1, Trappc13, Stat3, Lurap1l, Pitrm1, Tmt1a, Bnip3l, Tmem150a, Reep6, Cyp3a18, Plin3, Cfi, Dhtkd1, Rdh7, Scp2, Slc27a2, Rab29, Grhpr, Plpp3, Cert1, Adh4, Sft2d2, Inmt, Selenop, Glyatl2,
Lypla1, LOC679725, Ugdh, Tst, C9, Lamp1, Prkar2a, Sec11a, Park7, Ddx6, Zfand6, Tspan12, Lgals8, Gsta2, Akr1d1, Ctsc, C3, Perp, Aadat, Tmem176a, Golga7, C4bpa, Gmppa, Haao, Fah,
Furin, Akap4, Nlrp6, Rnf128, Cul3, Tceal8, Retreg1, Pabir1, Smim14, Selenbp1, Selenof, Decr1, CES5, Dusp2, Hprt1, Nqo1, Churc1, Fmo1, Commd5, UGT1A6, Echs1, Rhot1, Rnf130, Ctbp1, Cyp7a1,
Hrg, Tacr1, Pold4, Degs1, Ddc, Serpina7, Nrbp2, Ahcy, Sephs2, Folr1, Emc3, Pfkfb1, Enpp3, Mtx2, Uqcrc2, Fmo3, Acsm2, Atp6ap2, Mrpl16, Rbbp7, Cept1, Mat1a, Tsen34, Hpn, Bsg,
Usp18, Arf5, Cpeb4, Rnd2, Ube2b, C1qbp, Aox1, Cpq, Abcb11, Tnfsf12, Cyb5a, Lamtor2, Psma1, Cyp2c22, Pcbp1, Serpina3n, Cnot8, Tbce, Lamp2, Ivns1abp, Klf15, Maob, Cidea, Pck1, Agt,
Apoa2, Mgst1, C5l1, Ppm1b, Slc10a1, Prodh2, Cdo1, Arg1, Gfm1, Plpp5, Aldh6a1, Akr7a3, Rbis, Mtarc2, Gstt3, Polr2i, Tram1, Fmo5, Nit2, Rps3a, As3mt, Clu, Dhrs1, Gpat4, Yipf1,
RGD1564906, Rpl6, Nptxr, Ldhd, Rpsa, Banf1, Ephx1, Rnase4, Upb1, C13h1orf115, Nit1, Kcna2, Vdac2, Retsat, Gc, Vegfa, Hmga2, Enpp2, Ppp4r3a, Slc37a4, Mpc1, Hacl1, Sds, Pecr, Snx5,
Rdh16, Abcc2, Fndc3a, Naxd, Sqor, Hp, Tpsb2, Cyp2e1, Cbs, Ugt2b15, Vmp1, Gusb, Gstm1, Klf9, Rab5if, Gne, Pccb, Serpina3m, Hsd17b12, Ninj1, Pon1, Vdac3, Otc, Lyplal1, Itih4,
Ptgr1, Nr3c1, Foxa2, Pigr, Gabarap, Hibadh, Nipsnap3a, Acat1, Cp, Abhd14b, Stard7, Slc40a1, Cyp2a2, Fgb, Esd, Exosc5, Ubl3, Mpnd, Fbxo9, Dpys, Cyp2c6, Eif5, Slco1a1, Gldc, Cd14,
Cisd1, Pbld1, Pyroxd2, Man1a1, Larp4b, Trap1, Aifm1, Ang, Bri3, Srsf11, Macrod1, Wbp2, Srsf5, Ywhah, Pmpca, Gtf2h5, Atp5f1a, Havcr1, Serp1, Cxxc5, Sypl1, Ethe1, Prkd3, Csde1, Rida,
Sat2, Hexa, Acadvl, Ptpn11, Sult2a1, Pcca, Gnai3, Abat, Plpbp, Nedd4, Tmem205, Cd302, Klkb1, Glul, Nipsnap1, Ftcd, Acsl4, Pgrmc1, Sdcbp, Tat, Pacc1, Cyp3a23-3a1, Cth, Hadh, Orm1,
Ak3, Icam1, Slc38a4, Hsd17b2, Ptger3, Dram2, Asgr2, Stap2, Syvn1, Dus1l, Proc, Ccl22, Serpina10

Down-regulated or lower (312):
Abcc6, Abhd2, Acaa1b, Acaa2, Acadl, Acadm, Acly, Acox1, Acsl1, Acsl3, Acss2, Acta2, Adh1c, Adi1, Adipor2, Adtrp, Alad, Alb, Aldh3a2, Ankrd13c, Apcs, Apoa1, Apoa5, Apoc1, Apoe,
Araf, Arap1, Atf3, Atp5f1c, Atp5mc1, Atp5mc3, Atp5pb, Atp5po, Avpr1a, Bckdhb, Bmp1, Btg2, C18h18orf32, C1qa, C1qb, C1qc, C4bpb, Canx, Cavin3, Ccl6, Ccz1, Cd1d1, Cd74, Cdc42, Ces1c,
Cfl1, Cideb, Clec4f, Clpx, Cmpk1, Coa5, Col4a1, Comt, Cops9, Copz1, Cox5a, Cox7b, Cpb2, Cpt1a, Creld2, Crem, Crot, Crym, Csrp1, Cyp1a2, Cyp2c11, Cyp2f4, Cyp3a9, Cyp4f6, Cyp51,
Depp1, Derl1, Dexi, Dnajc15, Dnajc3, Dnase1l3, Dstn, Ebp, Eci3, Eef1b2, Egfr, Ehhadh, Ei24, Eif4a1, Eif4g2, Enpep, Ephx2, Erp29, F10, Fabp1, Fabp7, Fads1, Fads2, Fasn, Fcgrt,
Fcna, Fetub, Fth1, G0s2, G6pc1, Gars1, Gbe1, Gck, Gckr, Gclm, Gda, Glod5, Gnmt, Grn, Gsta3, Hacd2, Hadhb, Herpud1, HIST1H4B, Hmgcr, Hmgcs1, Hmgn1, Hnrnpk, Hsd17b6, HSD3B,
Hspa5, Hspa8, Hspb8, Hspe1, Ibsp, Idi1, Igfbp2, Igfbp3, Insig2, Isca2, Itih3, Itm2c, Jchain, Kctd6, Khk, Pnp, Kynu, Lcat, Ldha, Ldhal1, Lipc, LOC100125365, LOC120101643, LOC498277, LOC685548,
Ltbp4, Lyve1, Manf, Map2k5, Marchf6, Mbl1, Mgat4b, Mgmt, Mif, Mpst, Mrpl17, Mrpl18, Mrpl27, Mrpl28, Msl2, Msmo1, Myh9, Napa, Ndufa3, Ndufa5, Ndufb10, Ndufb7, Ndufb8, Ndufv2, Nfe2l2,
Nlgn2, Nme3, Notch2, Npc2, Npm1, Nr1h4, Nrep, Nsdhl, Nsun2, Nudt7, Oaf, Osgin1, P4hb, Papss2, Pdia3, Pdia4, Pdia5, Pdk4, Pemt, Pgap6, Pgk1, Pgrmc2, Phb2, Phlda3, Pklr,
Pmvk, Pnrc1, Popdc2, Ppa1, Ppp1r3c, Prdx4, Prph, Psma4, Psma5, Psma6, Psmb2, Psmb3, Psmc1, Pts, Pttg1ip, Rack1, Rad23b, Raly, Rarres2, Rbp1, Reln, RGD1561181, RGD1565157, RGD1565889, Rnaset2,
Rpl10, Rpl10a, Rpl21, Rpl23, Rpl32, Rps10, Rps11, Rps15, Rps17, Rps19, Rps20, Rps6, Rps8, RT1-Da, Samm50, Sar1b, Sc5d, Scarb1, Serbp1, Sert1, Shmt2, Sigmar1, Slc16a1, Slc22a1, Slc22a7,
Slc25a20, Slc25a25, Slc25a3, Slc25a30, Slc34a2, Slc7a9, Smad5, Smpd1, Snrnp25, Sod1, Sorbs1, Sparc, Spp2, Sptbn1, Srd5a1, Stac3, Stard10, Stmn1, Stt3b, Sub1, Sult1a1, Sult1e1, Swi5, Tagln2, Tardbp,
Tbca, Tgoln2, Timm23, Timm8a1, Tmed10, Tmed2, Tmed7, Tmed9, Tmem135, Tmem14c, Tmem254, Tmem50a, Tmem97, Tob2, Tprg1l, Tpt1, Trir, Tsc22d1, Tsku, Tspan31, Ttn, Tuba1b, Tubb4b, Tubb5, Txn1,
Txnip, Tyrobp, Ubqln1, Ugp2, Uqcrh, Urah, Use1, Uso1, Vtn, Wbp1l, Xpo7, Znrf1
